# CPC002 HA1E 24H-thm-i-94-10.0

Organism: Homo sapiens
Source: Enrichr library LINCS L1000 Chem Pert
Set type: genes differentially expressed after treatment with a drug or compound
Resource: https://clue.io/

Up-regulated or higher (217):
RPAIN, PMP22, ITGB1BP1, SYNRG, ITGA10, ELP4, HSPH1, PSG3, CLOCK, CINP, HAB1, HLA-DRA, CTSS, FBXO24, KCNQ1, CTNNAL1, TCP10L3, PPP1R3D, CRH, EI24, PRPF4, APOE, WSB2, GAR1, KHDRBS1,
PROS1, CDK13, ASB4, PRPSAP2, ACOT11, C1QB, ANKRA2, NPRL3, EPS8, INO80B, BNC2, FERMT2, NPEPL1, ALMS1, HUS1, PLPBP, GGTLC1, DCUN1D4, KDM4C, APOOL, ZNF821, CCNA1, VAMP2, LIMCH1, PRG4,
FASTKD5, KIAA0319, HOXB8, ENDOU, ZNF862, HDAC6, OSBPL7, ARG2, CCR9, DDX27, TAF9B, ASS1, TADA3, TIMP3, KCNQ2, STUM, TGFBR2, EIF3A, IL6ST, ALDOA, GP9, MSX1, CFH, WASHC3, NR0B1,
DTNB, TRPM3, TCP11L1, EDA2R, IGHM, IL16, APLNR, HNRNPL, WNT7A, FRS2, REEP4, PSORS1C2, CDKN2A, ATP6V0A2, DNASE1L2, ITGB3, KAZALD1, ITGA2B, LTBP4, KIF18B, GALR2, APMAP, ALDH9A1, RASA1, ZNF586,
NPFF, FOXJ2, ENPP1, CPOX, ITGBL1, FKBP3, POGLUT2, PEA15, DKFZP434A062, ZNF512B, INPP5B, TGFB2, KCNA2, HUNK, TBC1D9, TAF4, LFNG, PSEN2, KCNF1, SPIDR, CAPG, ACOT9, PNLIPRP2, COPS7B, DST,
AHCYL2, ACOX1, UBR5, COPS8, CYP39A1, IREB2, ABCA1, CLEC1B, MARS1, FRMPD1, CCDC144A, PRAMEF11, SERPINA6, PRAMEF12, IPO7, ALDH3A1, NR2F6, GOLGB1, ADRA1A, KLHL26, ATP6V0E1, PRNP, APLP1, CACNB2, MRM2,
ATXN2L, KAT2B, LAP3, NPAS1, HTR5A, ST3GAL6, GOLGA1, CYP11A1, CHRNA2, DPT, OAT, LAMA3, TBC1D1, NR0B2, AKAP9, TEDC2, PCM1, BCL6, KRT5, RPA1, GHR, CCND2, ITGB4, DNAH7, ACAD8,
COL18A1, LDLRAP1, LHX1, KCNA3, XK, RETREG2, RREB1, AKR7A2, KDM6A, EPS8L1, GRK6, HMGXB4, RAB3GAP2, EPHA3, NPBWR2, TMEM97, C1QA, AOX1, NABP2, AKAP13, IMPG1, IFT122, ASPH, ITPK1, ITGA8,
SIGLEC8, CA4, CD8B, SPICE1, PTGES, AP1S1, IL17RC, CDC14B, AURKA, FAM182B, BEST2, GPRASP3, ACAA2, DAG1, TAF5, HSPG2, KAZN

Down-regulated or lower (188):
AASDHPPT, ABCB6, ACSBG1, ACSL5, ACTA2, ACTR5, ACVR1, ADAMTS12, ADAMTS7, ADCY2, ADCY3, ADGRE3, ADM, AIMP2, AKAP13, ALG6, ANAPC5, AP1M2, AP3D1, APC2, APOC4, AQP1, ARHGAP25, ARHGAP4, ARID5B,
ASGR2, ATP4B, ATP5PB, ATP6V0E1, ATRX, B4GALT7, BCLAF1, BCR, BLCAP, BNIP1, BOP1, BRD4, BRF2, C1orf159, C1orf56, C2, C2CD2, C6orf62, C8A, CADM4, CALML4, CAMK2G, CAMSAP1, CAND2, CAPZB,
CASP3, CASP6, CAST, CAV1, CCKAR, CCL18, CCL5, CCT8L2, CCZ1, CD244, CD28, CD52, CENPE, CEP135, CHAT, CHD7, CHRNA4, CLCA1, CLDN7, CLEC4M, CLEC7A, CNMD, CNN3, CNOT7, COA1,
COL11A1, COL1A1, COL8A1, CPS1, CPS1-IT1, CRHR2, CROCC, CRYZ, CSPG5, CSTF2T, CTNND1, DAXX, DCK, DHRS2, DKK3, DMAC2L, DNAH17, DNAJC4, DOK4, DPY19L2P2, DPYD, DRAM1, DSCC1, DSCR4, EHD1,
EHMT1, EIF1AX, EIF3M, EIF4A1, EIF5A, EPRS1, EXOSC2, EYA2, FADS3, FAIM, FDFT1, FGA, FOXF1, FOXI1, FTSJ1, GAA, GAPDH, GEMIN8, GET1, GH1, GHITM, GJA5, GMIP, GNG11, GTF2H5,
H4C4, HAX1, HBB, HHEX, HHLA1, HLA-DMA, HROB, HSD17B11, HTT, IARS2, IL1A, JMJD6, JPT2, KDELR2, KHDC4, KLHL21, KNG1, KNOP1, LYRM1, LYSET, MNAT1, MTDH, MYL9, NIPSNAP1, NOSIP,
NUP133, OXCT1, PIGB, PLK1, PLSCR1, POP4, PPP1R17, PRB1, PRDX6, PSMC4, PSMC6, PTGER4, PTGES, PTGS1, PTPN1, PUM2, PVRIG, RBM12B, RECK, RFX5, RGS2, RPN1, SH3BP5, SHB, SIRT5,
SLC25A46, TALDO1, TANC2, TCERG1, TIPARP, TMCO1, TMED10, TMPRSS11D, TOP2A, UBE2J1, VPS72, XBP1, ZNF395
